Organism: Homo sapiens
Source: Harmonizome dataset NIBR DRUG-seq U2OS MoA Box Gene Expression Profiles
Set type: drug perturbation
Association: gene-drug perturbation associations by differential expression of gene following drug perturbation
Measurement: gene expression by RNA-seq

Increased expression (2):
- GLS2 (glutaminase 2)
- DEUP1 (deuterosome assembly protein 1)

Decreased expression (7):
- XPC (XPC complex subunit, DNA damage recognition and repair factor)
- PRIM2 (DNA primase subunit 2)
- AGBL5 (AGBL carboxypeptidase 5)
- RPL3 (ribosomal protein L3)
- CNTROB (centrobin, centriole duplication and spindle assembly protein)
- HBP1 (HMG-box transcription factor 1)
- ARIH2 (ariadne RBR E3 ubiquitin protein ligase 2)

Gene list: AD-65-WK61_0.01uM
Dose=0.01uM, 3-{2-Cyano-2-[2-(2,4-difluoro-benzoylamino)-3-m-tolyl-propionylamino]-ethoxymethyl}-benzoic acid, Cathepsin B Inhibitors targeting CTSV, CTSL3P (Novartis, 10436731)
Link: https://pubchem.ncbi.nlm.nih.gov/compound/10436731
